# CPC006 EFO27 6H-BRD-K43620258-80.0

Organism: Homo sapiens
Source: Enrichr library LINCS L1000 Chem Pert
Set type: genes differentially expressed after treatment with a drug or compound
Resource: https://clue.io/

Up-regulated or higher (128):
- ABCF2 (ATP binding cassette subfamily F member 2)
- ABHD2 (abhydrolase domain containing 2, acylglycerol lipase)
- ACTG1 (actin gamma 1)
- ADGRE5 (adhesion G protein-coupled receptor E5)
- ADH5 (alcohol dehydrogenase 5 (class III), chi polypeptide)
- AGAP2 (ArfGAP with GTPase domain, ankyrin repeat and PH domain 2)
- AGPAT1 (1-acylglycerol-3-phosphate O-acyltransferase 1)
- ALDH7A1 (aldehyde dehydrogenase 7 family member A1)
- AMDHD2 (amidohydrolase domain containing 2)
- ANP32A (acidic nuclear phosphoprotein 32 family member A)
- AP1M2 (adaptor related protein complex 1 subunit mu 2)
- APBA1 (amyloid beta precursor protein binding family A member 1)
- APMAP (adipocyte plasma membrane associated protein)
- APOE (apolipoprotein E)
- ARHGAP12 (Rho GTPase activating protein 12)
- ARHGAP28 (Rho GTPase activating protein 28)
- ARIH1 (ariadne RBR E3 ubiquitin protein ligase 1)
- ARSD (arylsulfatase D)
- ASB4 (ankyrin repeat and SOCS box containing 4)
- ASRGL1 (asparaginase and isoaspartyl peptidase 1)
- ATP1A1 (ATPase Na+/K+ transporting subunit alpha 1)
- ATP2B1 (ATPase plasma membrane Ca2+ transporting 1)
- ATP2C1 (ATPase secretory pathway Ca2+ transporting 1)
- ATP6V0E1 (ATPase H+ transporting V0 subunit e1)
- BLVRA (biliverdin reductase A)
- BMP10 (bone morphogenetic protein 10)
- BTF3P11 (basic transcription factor 3 pseudogene 11)
- C1orf35 (chromosome 1 open reading frame 35)
- C2CD5 (C2 calcium dependent domain containing 5)
- C5 (complement C5)
- C6orf62 (chromosome 6 open reading frame 62)
- CA4 (carbonic anhydrase 4)
- CACNA1I (calcium voltage-gated channel subunit alpha1 I)
- CASKIN2 (CASK interacting protein 2)
- CASP1 (caspase 1)
- CCHCR1 (coiled-coil alpha-helical rod protein 1)
- CCL25 (C-C motif chemokine ligand 25)
- CCND1 (cyclin D1)
- CD28 (CD28 molecule)
- CDC14B (cell division cycle 14B)
- CDH3 (cadherin 3)
- CDHR1 (cadherin related family member 1)
- CENPS (centromere protein S)
- CLDN18 (claudin 18)
- CNOT6 (CCR4-NOT transcription complex subunit 6)
- CNOT8 (CCR4-NOT transcription complex subunit 8)
- CNTN1 (contactin 1)
- CREB3L1 (cAMP responsive element binding protein 3 like 1)
- CRIPT (CXXC repeat containing interactor of PDZ3 domain)
- CTBP2 (C-terminal binding protein 2)
- CYP51A1 (cytochrome P450 family 51 subfamily A member 1)
- DAZAP2 (DAZ associated protein 2)
- DMWD (DM1 locus, WD repeat containing)
- DTNA (dystrobrevin alpha)
- DYRK1B (dual specificity tyrosine phosphorylation regulated kinase 1B)
- E2F2 (E2F transcription factor 2)
- EAF2 (ELL associated factor 2)
- EDA (ectodysplasin A)
- EDEM3 (ER degradation enhancing alpha-mannosidase like protein 3)
- EI24 (EI24 autophagy associated transmembrane protein)
- EIF6 (eukaryotic translation initiation factor 6)
- ELAVL1 (ELAV like RNA binding protein 1)
- EMC7 (ER membrane protein complex subunit 7)
- EMX1 (empty spiracles homeobox 1)
- ENPP1 (ectonucleotide pyrophosphatase/phosphodiesterase 1)
- EPOR (erythropoietin receptor)
- ERG (ETS transcription factor ERG)
- ERLIN1 (ER lipid raft associated 1)
- ESR1 (estrogen receptor 1)
- FAM149B1 (family with sequence similarity 149 member B1)
- FAM168A (family with sequence similarity 168 member A)
- FBXO9 (F-box protein 9)
- FGF14 (fibroblast growth factor 14)
- FLNA (filamin A)
- FUBP1 (far upstream element binding protein 1)
- GABRB3 (gamma-aminobutyric acid type A receptor subunit beta3)
- GDI2 (GDP dissociation inhibitor 2)
- GEMIN4 (gem nuclear organelle associated protein 4)
- GPR22 (G protein-coupled receptor 22)
- GRID2 (glutamate ionotropic receptor delta type subunit 2)
- GRM4 (glutamate metabotropic receptor 4)
- GUF1 (GTP binding elongation factor GUF1)
- H2AC11 (H2A clustered histone 11)
- HAVCR1 (hepatitis A virus cellular receptor 1)
- HEMK1 (HemK methyltransferase 1, mitochondrial release factors N(5)-glutamine)
- HLA-DRA (major histocompatibility complex, class II, DR alpha)
- HNF4G (hepatocyte nuclear factor 4 gamma)
- HSD17B11 (hydroxysteroid 17-beta dehydrogenase 11)
- IBTK (inhibitor of Bruton tyrosine kinase)
- IFNA2 (interferon alpha 2)
- IGLV6-57 (immunoglobulin lambda variable 6-57)
- ITFG1 (integrin alpha FG-GAP repeat containing 1)
- JUN (Jun proto-oncogene, AP-1 transcription factor subunit)
- LOXL2 (lysyl oxidase like 2)
- MAIP1 (matrix AAA peptidase interacting protein 1)
- MAP4K5 (mitogen-activated protein kinase kinase kinase kinase 5)
- MNAT1 (MNAT1 component of CDK activating kinase)
- NEU2 (neuraminidase 2)
- NPAS2 (neuronal PAS domain protein 2)
- NRP2 (neuropilin 2)
- PHKB (phosphorylase kinase regulatory subunit beta)
- PLSCR2 (phospholipid scramblase 2)
- PLXDC1 (plexin domain containing 1)
- PLXNA1 (plexin A1)
- PPFIBP2 (PPFIB scaffold protein 2)
- PPIA (peptidylprolyl isomerase A)
- PPP1R14B (protein phosphatase 1 regulatory inhibitor subunit 14B)
- PRKAG2 (protein kinase AMP-activated non-catalytic subunit gamma 2)
- PTK2B (protein tyrosine kinase 2 beta)
- PTPN21 (protein tyrosine phosphatase non-receptor type 21)
- RAB11FIP2 (RAB11 family interacting protein 2)
- RFPL2 (ret finger protein like 2)
- RFX1 (regulatory factor X1)
- RRAGA (Ras related GTP binding A)
- SLC14A2 (solute carrier family 14 member 2)
- SLC29A1 (solute carrier family 29 member 1 (Augustine blood group))
- SLC30A10 (solute carrier family 30 member 10)
- SLC38A6 (solute carrier family 38 member 6)
- TAF6 (TATA-box binding protein associated factor 6)
- TGM2 (transglutaminase 2)
- TMEM230 (transmembrane protein 230)
- TNK2 (tyrosine kinase non receptor 2)
- TRIM13 (tripartite motif containing 13)
- TRPM3 (transient receptor potential cation channel subfamily M member 3)
- VAV3 (vav guanine nucleotide exchange factor 3)
- VWA7 (von Willebrand factor A domain containing 7)
- ZWILCH (zwilch kinetochore protein)
- ZWINT (ZW10 interacting kinetochore protein)

Down-regulated or lower (50):
ACOT7, ADCK2, AGXT, ALPL, ANKRD10, ASGR2, ASS1, ATN1, ATP6V0E2, ATP8B2, BABAM2, CACNB1, CAPNS1, CD68, CDC16, CDK10, CEP85, COL11A1, COPB2, CRISP3, CTTN, CYP2A7, DBR1, DNAJC9, DNMT1,
DUSP3, ECEL1, EGFR, FCAR, FCER1G, FOXM1, GAPDH, GRM1, IFT74, KRT8P12, LAMA5, LRTM1, MAPKBP1, MPP3, NGRN, NPRL3, OXCT1, PCM1, PMAIP1, PRR16, PTPRA, TAX1BP3, TSR3, ZNF821, ZNF862
